Organism: Homo sapiens
Source: Harmonizome dataset LINCS L1000 CMAP Signatures of Differentially Expressed Genes for Small Molecules
Set type: small molecule perturbation
Association: gene-small molecule associations by differential expression of gene following small molecule perturbation
Measurement: gene expression by L1000 assay

Increased expression (103):
1060P11.3, ABCC4, ACBD3, ADCY9, ADH1B, ADIRF, AKAP9, AKR1C1, AKR1C2, AQP1, ASS1, ATP2C1, BDH1, BEX1, CALCA, CAMLG, CARMIL1, CAT, CCN5, CCNG1, CES1, CGA, CHGB, CITED2, CLEC3B,
COBL, CRYAB, DDC, DENND2D, DIAPH2, DPP4, DSP, DYRK3, ECHDC2, EGFR, EIF4B, EPB41L3, EPCAM, FOXO4, FXR1, FZD7, GABARAPL1, GAS6, GLUL, GOLPH3L, GPX3, GSTA1, HECA, HERC5, HMOX1,
HOXA5, HSPA1A, HTATIP2, INSM1, IRS2, IRX5, KLHL24, KRT13, KRT5, LPL, LXN, MAOA, MAP7, MATN2, MERTK, MFAP5, MKRN1, MSMB, NDRG1, NEFH, NFIL3, NR1H2, P4HA2, PDCD4, PDZK1,
PIK3R3, PTTG1, QDPR, RAB9A, RBKS, RETREG1, RORA, RPL28, RPL31, SEMA6A, SH3BP5, SLC11A2, SLC26A2, SLC27A2, SLPI, SNHG32, SPINT2, SPR, STAT6, STK26, TENT5A, THSD7A, TIMP3, TSPAN13, TSPYL5,
TTC39A, TUSC3, USP7

Decreased expression (120):
- MYBL2 (MYB proto-oncogene like 2)
- PLAU (plasminogen activator, urokinase)
- MAGEA12 (MAGE family member A12)
- SCD (stearoyl-CoA desaturase)
- PTPRD (protein tyrosine phosphatase receptor type D)
- INPP4B (inositol polyphosphate-4-phosphatase type II B)
- ANKRD10 (ankyrin repeat domain 10)
- PHTF2 (putative homeodomain transcription factor 2)
- HOXB7 (homeobox B7)
- HOPX (HOP homeobox)
- CEACAM5 (CEA cell adhesion molecule 5)
- CD47 (CD47 molecule)
- MAGEA6 (MAGE family member A6)
- GPM6A (glycoprotein M6A)
- WNT5A (Wnt family member 5A)
- THBS2 (thrombospondin 2)
- RRM2 (ribonucleotide reductase regulatory subunit M2)
- AMIGO2 (adhesion molecule with Ig like domain 2)
- CRIP2 (cysteine rich protein 2)
- IER3 (immediate early response 3)
- CCN1 (cellular communication network factor 1)
- PEA15 (proliferation and apoptosis adaptor protein 15)
- TUBG1 (tubulin gamma 1)
- FABP7 (fatty acid binding protein 7)
- CKLF (chemokine like factor)
- RFTN1 (raftlin, lipid raft linker 1)
- TYRP1 (tyrosinase related protein 1)
- AKAP12 (A-kinase anchoring protein 12)
- EMP1 (epithelial membrane protein 1)
- LHX2 (LIM homeobox 2)
- EPHB2 (EPH receptor B2)
- NACC2 (NACC family member 2)
- EZH2 (enhancer of zeste 2 polycomb repressive complex 2 subunit)
- NT5E (5'-nucleotidase ecto)
- POLD4 (DNA polymerase delta 4, accessory subunit)
- EIF5A (eukaryotic translation initiation factor 5A)
- ARL4C (ARF like GTPase 4C)
- TIMM8B (translocase of inner mitochondrial membrane 8 homolog B)
- MT2A (metallothionein 2A)
- BHLHE40 (basic helix-loop-helix family member e40)
- ASPH (aspartate beta-hydroxylase)
- TFPI (tissue factor pathway inhibitor)
- GINS2 (GINS complex subunit 2)
- CDK2 (cyclin dependent kinase 2)
- CDCA4 (cell division cycle associated 4)
- COL5A2 (collagen type V alpha 2 chain)
- CDH3 (cadherin 3)
- TGFBI (transforming growth factor beta induced)
- ANXA1 (annexin A1)
- YWHAB (tyrosine 3-monooxygenase/tryptophan 5-monooxygenase activation protein beta)
- CDC6 (cell division cycle 6)
- ITGB1BP1 (integrin subunit beta 1 binding protein 1)
- PHLDA1 (pleckstrin homology like domain family A member 1)
- UBE2E3 (ubiquitin conjugating enzyme E2 E3)
- SMAD1 (SMAD family member 1)
- DUSP6 (dual specificity phosphatase 6)
- KYNU (kynureninase)
- MARCKSL1 (MARCKS like 1)
- ID1 (inhibitor of DNA binding 1)
- POLE2 (DNA polymerase epsilon 2, accessory subunit)
- ETV1 (ETS variant transcription factor 1)
- IGFBP5 (insulin like growth factor binding protein 5)
- NRGN (neurogranin)
- PTPN12 (protein tyrosine phosphatase non-receptor type 12)
- FOSL1 (FOS like 1, AP-1 transcription factor subunit)
- MAGEA3 (MAGE family member A3)
- ST3GAL5 (ST3 beta-galactoside alpha-2,3-sialyltransferase 5)
- LOC100505650
- MET (MET proto-oncogene, receptor tyrosine kinase)
- EPHA2 (EPH receptor A2)
- CCL2 (C-C motif chemokine ligand 2)
- TRIB3 (tribbles pseudokinase 3)
- SPRED2 (sprouty related EVH1 domain containing 2)
- DPYD (dihydropyrimidine dehydrogenase)
- PHLDA2 (pleckstrin homology like domain family A member 2)
- H2AX (H2A.X variant histone)
- CCNE2 (cyclin E2)
- CRYBG1 (crystallin beta-gamma domain containing 1)
- SOX9 (SRY-box transcription factor 9)
- GNAS (GNAS complex locus)
- WSB2 (WD repeat and SOCS box containing 2)
- PPP2R5E (protein phosphatase 2 regulatory subunit B'epsilon)
- BAMBI (BMP and activin membrane bound inhibitor)
- SRPX2 (sushi repeat containing protein X-linked 2)
- RANBP1 (RAN binding protein 1)
- MCM5 (minichromosome maintenance complex component 5)
- SERPINE1 (serpin family E member 1)
- CCDC85B (coiled-coil domain containing 85B)
- ENO1 (enolase 1)
- SPRY4 (sprouty RTK signaling antagonist 4)
- METRN (meteorin, glial cell differentiation regulator)
- SOBP (sine oculis binding protein homolog)
- MEF2C (myocyte enhancer factor 2C)
- ENC1 (ectodermal-neural cortex 1)
- UBR7 (ubiquitin protein ligase E3 component n-recognin 7)
- DHRS2 (dehydrogenase/reductase 2)
- CRIP1 (cysteine rich protein 1)
- YWHAH (tyrosine 3-monooxygenase/tryptophan 5-monooxygenase activation protein eta)
- TRAPPC4 (trafficking protein particle complex subunit 4)
- CXCL8 (C-X-C motif chemokine ligand 8)
- MCL1 (MCL1 apoptosis regulator, BCL2 family member)
- TACC1 (transforming acidic coiled-coil containing protein 1)
- ASRGL1 (asparaginase and isoaspartyl peptidase 1)
- FEZ2 (fasciculation and elongation protein zeta 2)
- PDGFRA (platelet derived growth factor receptor alpha)
- MMP7 (matrix metallopeptidase 7)
- HNMT (histamine N-methyltransferase)
- TAGLN2 (transgelin 2)
- MMD (monocyte to macrophage differentiation associated)
- NRP1 (neuropilin 1)
- MCM10 (minichromosome maintenance 10 replication initiation factor)
- ETV5 (ETS variant transcription factor 5)
- CENPU (centromere protein U)
- MAPK1 (mitogen-activated protein kinase 1)
- PPP3CA (protein phosphatase 3 catalytic subunit alpha)
- CDC45 (cell division cycle 45)
- NT5DC2 (5'-nucleotidase domain containing 2)
- NAV3 (neuron navigator 3)
- PLAT (plasminogen activator, tissue type)
- IER2 (immediate early response 2)

Gene set: BRD-K65182930_NVP-AUY922_A549_24_h_3.33_um
